Organism: Homo sapiens
Source: Enrichr library HDSigDB Human 2021
Set type: gene signatures collected for Huntington's disease research
Resource: https://www.hdinhd.org/

Genes (452):
HSPB1, DAB2IP, CMTM7, TAOK1, GTF2IRD1, UGCG, LPP, PCSK5, ABCA1, APOC1, PCDH9, MITF, OSBPL3, MAPK14, PTGES3, MAP7, RXRA, HSP90AB1, FCHO1, FAM193A, FNBP1, MT-ATP6, TRA2A, SRGN, NPAS3,
TRPS1, PDE4B, KIF16B, TIMP2, FGD4, PTK2B, FAM110B, LINGO1, COL19A1, FRMD4B, LIMD1, SLC39A11, WBP1L, QTMAN, ELL2, IL1RAPL1, SRPK2, MGAT1, DHFR2, CPEB3, SPACA6, SSH2, CLASP1, SNX3, NFIC,
NCAM2, PRKAG2, STIP1, CLMN, GBE1, FNDC3B, RUFY3, DTNA, IRS2, ARRB2, DNM2, ERBIN, GAB1, MAP3K3, FARP1, ZMYND8, TMCC3, MOB3A, ANKRD11, RERE, DISC1, DRAM1, CTNNA3, HIP1, SLC30A10,
CERS6, FOXO3, ST3GAL2, EZR, UBXN2B, MB21D2, MBP, SNX29, SERINC5, DENND1A, GRN, FBXL20, CSGALNACT1, CLIP2, SARAF, ZNF670, DST, LASP1, ITPR1, DPYD, AHNAK, PTPRK, USP36, PARVB, FLI1,
MT-ND3, MAML2, PDGFC, NHSL1, RASGRP3, ZNF516, VTI1A, BANP, NR6A1, ARRB1, CMIP, KANSL1, DOCK1, ZHX2, MRPS6, TNFAIP8, YPEL2, SLC44A1, ANP32CP, UBE2B, ARHGAP5, PILRB, SLC26A3, TNRC18, IMMP2L,
ACSL1, ZNF292, SLC27A6, MT-CO2, MORC3, TMTC2, FHIT, MYO1D, KDM4B, RGS12, MXI1, TBC1D16, EPB41L3, FRMD5, AGAP3, FCHO2, NAMPT, TANC2, PFKFB3, GLG1, TFRC, JDP2, PTPRM, ACAP3, KIF13A,
PHF21A, FBXO42, RNF220, ANAPC16, PDE4A, MT-CO3, SLC16A10, MIB1, MT-ND2, MALT1, SNX29P2, ATXN1, XPO1, MT-ATP8, MINK1, BNIP3L, AP2A2, PPARD, SPATS2L, MBOAT7, SYTL3, GPNMB, STAB1, HK1, LAPTM5,
GPBP1, CRK, FOSL2, FNDC3A, PRRC2C, THEMIS2, HSPA4, PADI2, PDE1C, ARID4B, MOB3B, RTN3, TTC7A, ELMO1, NFATC3, ST18, MSN, MBNL2, ABHD3, GNA12, CIITA, HIPK2, SNCA, IQGAP1, ATP1B3,
SH3BP5, MAGI1, KHDRBS1, AGAP1, SNX27, CAMK1D, MT-CYB, BBX, PTPRG, NFIA, WNK1, GRAMD1B, GSE1, INSR, HSP90AB3P, RALGAPA2, SIPA1L3, BNC2, RANGAP1, IQGAP2, ASH1L, ARHGAP15, HSP90AA1, DPP10, CCNY,
TTYH3, RAB1A, ZNF804A, FKBP5, RANBP3L, SPIDR, NOL4L, PPP3CA, PHF20, SLC43A2, NPEPPS, RASSF2, SPON1, RNF144B, RASSF1, TSC22D3, GNA13, ARID1B, ALCAM, SLA, ERC1, RREB1, BAG3, TNFRSF1B, SMARCA4,
LRRFIP1, GAB2, RHOT1, TRIO, CYTH1, DUSP16, MSR1, ANP32A, NDRG1, BMPR2, RAB31, AFF1, TBC1D5, TNRC6B, FAM13A, KYNU, GFAP, GAB4, CLK1, SDCBP, PRDM1, PARVG, FMNL1, CSMD1, MT-ND4,
UTRN, TMEM51, PTPRD, CERS4, GALNT2, MCTP1, ARID3A, INF2, CHST15, MT-ND1, ZFP36L2, DOCK5, ST7, DOCK4, MT-ND4L, GRK3, ITPKB, DNAJB2, MYO9B, CELF2, SRGAP1, DENND5A, PLXNC1, MT-CO1, DNAAF9,
SH3PXD2B, PDE4DIP, ZBTB16, ARHGAP24, LRRK2, SLC2A9, PHACTR2, GRAMD4, TMEM181, DNAJB1, PELI1, RAB20, KIF1B, DHFR, UHRF2, CFLAR, CERK, AKT3, BCL2, JARID2, ACOT11, PPP1CB, FLOT2, LENG8, PLEKHA2,
JADE2, CADM2, IRAK3, TXNIP, PDS5A, FOXP1, FXR1, ATG7, NSD2, CLEC16A, PRKCE, PXK, SIK3, GATAD2B, SSBP2, ELF2, FRYL, NCOR2, TNPO1, SORL1, TAF15, RAPGEF1, PARP8, LDLRAD3, PIP4K2A,
PGK1, KLHL6, AXL, PRKCB, LITAF, PLCL1, SMARCA2, ITSN1, CUX1, NEDD4L, TCF4, MAN1A1, RAB27A, ASAH1, NFAT5, SAMD12, IGF1R, MAN2A1, ZFHX3, CEMIP2, ZBTB20, MSI2, SORT1, DNM3, RASGEF1B,
CCND3, FMN1, CHI3L1, SORCS2, PEAK1, LDLRAD4, WIPI1, SUFU, MT-ND5, TCF25, CTSB, PHLPP1, KIAA0513, SDCCAG8, MAD1L1, P4HA1, KDM2A, HSPH1, PRAM1, HERC4, DUSP10, SNX6, CTTNBP2, WWOX, KLHL24,
CADM1, STARD13, CTSZ, MAGI2, CPM, UBE2D2, CALCOCO2, ZBTB1, MBNL1, PPP1R12A, RIN3, INO80D, ST3GAL1, SLC38A2, HIF1A, ZMIZ1, RBM47, SLC16A3, PLCG2, BRD4, SIPA1L1, PKM, PREX1, CYP27A1, CTBP2,
ERGIC1, PFKL, PITPNC1, DNAJC5, CMKLR1, UBE2R2, PER1, PEX5L, EDIL3, CREBBP, GNAI2, NUFIP2, CREBRF, DNAJB6, SLC6A6, DHRSX, AKAP13, ABR, THRB, HSP90AA4P, CDK19, PACS1, SLC7A5, SHMT1, CABLES1,
PAFAH1B1, PDE8A

Gene set: Genes Up-Regulated In Microglial Cells Of HD Patients Vs Control PMID32681824
Study: PMID:32681824
